Organism: Homo sapiens
Source: Enrichr library LINCS L1000 Chem Pert Consensus Sigs
Set type: genes differentially expressed after treatment with a drug or compound
Resource: https://maayanlab.cloud/sigcom-lincs/#/Download

Up-regulated or higher (247):
SST, CMTM6, CDKN2A, CYB561, SLC25A13, DUSP10, PTGES, STXBP2, POLB, MMP2, CREG1, RHOBTB3, NDFIP1, NXT1, NDRG2, TBC1D31, CRISP3, NSA2, DDX18, GNA15, PRCP, LOX, ELN, SLITRK5, TWF1,
TMEM123, ARPP21, MRPL19, SPINK2, SELL, IFRD2, FOS, TXNDC9, EVI2A, MAGEH1, ABLIM1, UBE2S, MAPKAPK3, RXYLT1, JMJD6, MTMR2, ALDH1A3, MAGEA3, BEX3, CDH6, PRKCH, MYLIP, ABCA8, AQP3, ATP6V1D,
MAP7, TGFBI, REEP1, AUTS2, PMP22, GNG11, SPOCK1, EAPP, TIMM8B, SCGB2A1, CEP55, ARG2, PPARG, PFN2, ARF4, CLDN4, WDR18, NXN, KCNS3, EIF1AX, CHI3L1, RCHY1, RGS1, SPRY1, GOLM1,
PALLD, BTBD3, TAGLN, CCDC59, ITGB7, KRT18, PIH1D1, AURKB, GTPBP8, PRKD3, NNMT, CRY1, ZW10, PFDN4, RANBP6, CCNE1, INHBA, G0S2, CCL17, NUDT1, SP3, NUDT9, HAS2, S100A9, MAGEA6,
SMAD7, RBM3, CAMP, CHST12, SPRR2B, SNRPG, CLINT1, HBB, PHACTR2, AKAP8, CNOT7, SIX2, TNNC2, CCN1, ARPP19, CHORDC1, CXCR4, SDR39U1, COTL1, PLAC8, EGR1, MGAT4A, RACGAP1, PUDP, LUM,
AK1, CKB, DLC1, SRSF3, DACT1, CCL19, ACVR2A, RGS4, PRKAR2A, TMEM14B, PTPRM, NSL1, AGT, MSANTD2, RAD21, QPCT, NFATC3, PLK2, CTSB, EPB41L4B, TAC1, TFPI2, SOWAHC, TPRKB, ELANE,
NDUFB1, SRGN, RIPK4, CEP57, CDC20, HNRNPR, DBF4, LTF, RGS16, TNNC1, UCP2, CD52, KRT16, VDR, SLC12A8, PRELID3B, IGHMBP2, COG2, PTTG1, NKX3-1, SH3YL1, ITGAV, DYRK2, PTPRC, MXRA7,
PTS, HMGB2, S100A12, CCNB1, C2CD2, TCTA, NR4A2, APOBEC3A, GNG10, RAB4A, ARHGDIB, PBK, DLAT, CAST, ADK, ST6GALNAC5, CD3D, ITGBL1, NPR3, RPA3, MAD2L1, PPP1R13B, SORBS3, SRPRA, PXDC1,
TFRC, SSBP2, GRWD1, LSM5, HACD2, SUCLG2, SLC16A6, TGIF1, TRIM13, TMEM243, DCN, DIPK1A, SUPV3L1, PPP1R2, NTM, FABP4, RIN2, SERINC5, HSPA1A, LRIG1, STIMATE, FZD2, THBS2, S100A4, ARL5A,
LYZ, TACC3, CYP1B1, SOX11, ZBTB35, TMEM126B, CAPN2, YME1L1, CRISPLD2, S100A8, CD36, EXPH5, GNAS, PEG10, S100A10, POSTN, SLC26A2, SLC25A46, VPS51, FPGS, TMEM255A, IL6

Down-regulated or lower (245):
CP, CD93, NSDHL, TSPAN8, TXNIP, ROBO1, TUBA1A, MMP7, DENND2D, CPOX, PSMD3, SERPINB5, RPS4Y1, CAPN6, GSDMB, ARHGEF18, SEC62, CYP2C9, GPM6B, LY86, GLUL, SERPINA5, RNF44, FDPS, SLC15A2,
WIF1, WDR7, ITGA10, SEL1L3, LTBP1, GATM, KLHL21, ALDOB, CUX2, MED24, SRC, C7, HLA-DOB, GJA1, HEPH, RAD23B, KIFAP3, VGLL4, PRKACB, ATF3, INSIG1, PLPPR4, RAB11FIP1, FGFR3, ISG15,
SCD, FCGBP, SCPEP1, EIF5A, STAR, FGG, OLFM1, ADAR, VSNL1, EPS8, PSAT1, IKZF1, IQGAP1, IRAK1, GREB1, SLC38A1, MSMO1, NPIPB3, PHGDH, LAMB3, JPT2, RPL10, REG1A, PIP5K1B, CDK14,
PBX1, SERPINA3, TESC, CXCL2, FKBP5, COL4A5, CHRDL1, SELENOP, HAL, KIAA0232, PLCG2, COL7A1, DSC3, OAS3, PID1, CLU, FEM1B, DAPK1, SPP1, SLC7A5, MAOB, RARRES1, BMP4, SDC3, TRH,
CFI, OAS2, AREG, TF, FGFR2, GNAI1, SQSTM1, FAT4, STX7, IGFBP2, GBP2, ENTPD1, CHN1, MSX1, RNF128, CDIPT, MTMR11, COL1A2, DPYSL2, BTG1, SLC16A1, MXRA5, MARF1, EDN3, CXCL14,
GAD1, ANO1, AKR7A3, PTN, MDK, PRKCB, CAV1, TRIB3, CLEC5A, LMO4, TBC1D9B, SEPHS2, HMOX1, IFI27, CA2, CDH1, METRN, MEF2C, VNN1, SYBU, LAP3, WFDC1, WIPF2, COL21A1, ASS1,
PRKAR2B, AK4, RNF167, BAMBI, IGF2BP3, KIAA0930, KIAA0753, OGN, PLAGL1, IGFBP5, PTHLH, CTSE, ATP1A1, VDAC1, SAT1, GRB7, LGALS4, PHACTR1, FXYD2, SELENBP1, PLTP, CALB1, CADM1, EAF2, PTGS1,
CXCL3, COL4A6, SRPX, TIMM17B, CCK, TCTN1, MCOLN1, TM4SF4, UGT2B15, TFF1, RAB40B, PLD3, PTBP2, DLD, CAV2, MINDY1, PSMD4, HEATR1, NPTX2, CYP51A1, ADH5, SLC1A4, HIP1, SLC6A8, EIF1AY,
PAK1, DHRS9, PNMA8A, AKAP12, SYT1, TRAF4, FAR2, SNAP25, RNASET2, CLDN10, CD40, ITPR1, TIMP1, FASN, WSB1, GC, OGA, SERPINA1, AOC1, PCK2, NTS, FCGRT, ELOVL2, RGCC, STOM,
DLK1, PGC, TACC1, MME, FAM3C, PELI1, MKNK2, FGA, SULT1C2, CFH, SNCA, PEA15, SLC17A7, COLEC12, HMGCS1, DDIT4, TGFBR2, RNASE1, CADPS2, DHCR24

Set: Oleylethanolamide
